# Thymopoiesis Mobility Group Hmga2 GSE67112 1

Organism: Mus musculus
Source: Enrichr library RNAseq Automatic GEO Signatures Mouse
Set type: genes differentially expressed between conditions of a GEO RNA-seq study

Up-regulated or higher (250):
2700049A03Rik, Abca1, Ccr9, Acsl3, Adgrl4, AI854703, Akr1e1, Aldh6a1, Alpk3, Angpt1, Angpt4, Angptl2, Ankrd26, Ankrd49, Ankrd6, Apbb2, Apobec2, Arhgef17, Arpp21, Art4, Bcam, Bhlhb9, Brca2, Brdt, Cbr1,
Cbx5, Ccnh, Cd27, Cd320, Cd48, Cd59b, Cdc42bpa, Cdcp2, Cep41, Cfap20dc, Chek1, Chit1, Cibar1, Clip4, Cnrip1, Csad, Cul7, Dctd, Ddi2, Ddx4, Dhfr, Dkc1, Dleu7, Dnah7c, Dnmt3b,
Dntt, Dpysl3, Dync2i1, Efcc1, Efemp2, Egfl7, Elovl6, Eps8l1, Erg, Etv1, Ezh2, F3, Fancb, Fbn1, Fgd5, Fgf13, Fhod3, Fignl1, Fut8, Fzd3, Gab1, Gbp7, Gfra1, Glis3, Gm12928,
Gm14288, Gm14308, Gm1972, Gm21985, Gm3604, Gm42990, Gm5111, Gm5288, Gm6863, Gm8206, Golm2, Gpr174, Gprasp2, Gprin3, Gria2, Gria3, Gucy1a1, Gucy1b1, Gvin-ps3, Haus1, Hfm1, Hif3a, Hmga2, Hnf4a, Hook1,
Hopx, Ift74, Igf2bp3, Ighv1-23, Ighv1-24, Ighv1-77, Ighv1-82, Igkv14-111, Igsf10, Il12a, Islr, Itga9, Itgb3bp, Itm2a, Jade3, Kcnj16, Kpna3, Krt87, Lax1, Lcn4, Ldhb, Lipo3, Macroh2a2, Malsu1, Mansc4,
Maoa, Map3k13, Map7d3, Map9, Mettl27, Mmp11, Mmrn1, Moap1, Mpl, Mpped2, Mrgpra9, Msi2, Msrb3, Mtf2, Myo15b, Nap1l5, Nedd4, Notch3, Nsg2, Obsl1, Olfm5, Or51a43, Or52b6, Or52h1, Or52h2,
Or5t19-ps1, Paics, Pcdhgb8, Pde3b, Pdk2, Pds5b, Phf6, Pitrm1, Pla2g4a, Plag1, Pnp2, Ppp1r9a, Prim1, Prkcz, Prps1l1, Prr36, Psd3, Psip1, Ptk7, Qser1, Rad50, Ramp2, Rasgrf2, Rftn2, Rgs8,
Rhobtb3, Rnase4, Robo1, RP23-92D22.3, Rpap2, Rpgrip1l, Rtkn, Samsn1, Scarf1, Sdhaf3, Selenop, Sema3d, Serpinb6b, Setbp1, Sez6l, Sgsm1, Skp2, Slc18a1, Slc25a23, Slc39a10, Slc43a1, Smad6, Smc2, Smc3, Smc5,
Snn, Sox13, Speer1i, Speer1j, Srek1ip1, Sstr2, St8sia1, Stag2, Stag3, Stk26, Syne2, Tet1, Tfdp2, Tgfbr3, Thrb, Tifab, Tipin, Tmem53, Tnk1, Tox3, Trbc1, Trbc2, Trim32, Trim55, Trmt5,
Trpa1, Tspan2, Tspan6, Tspan9, Tst, Ttc3, Uaca, Ubqln3, Ubqlnl, Unc5cl, Usp1, Wls, Xlr4a, Zc3hav1l, Zcchc3, Zdhhc15, Zfp618, Zfp658, Zfp708, Zfp781b, Zfp820, Zfp831, Zfp982, Zik1, Zmym4

Down-regulated or lower (250):
Marveld2, Fzd1, Rnf144b, Ciita, Klra4, Nuak2, Igkc, Tgfbi, S100a6, Rab43, Cd2, Phactr3, Slc35f6, Bag3, Psap, Wdfy4, Gpr137b, Naaa, Traf1, Icosl, Card10, Ctsh, Shisa7, Ppfia4, H2-Ab1,
Chd7, Epcip, Cd207, Dtx4, Pou6f1, Itgb7, Cldn1, Sema4f, Sh3bp4, Klrb1c, C1qtnf6, Sh3pxd2b, Ckb, Gsn, Htr7, Rab32, Clnk, Rab11fip4, Asb2, Syngr2, Tmsb4x, Tbc1d8, AC125149.3, Sp140l1, Bmpr1a,
Rab7b, Klrc1, Fas, Samd3, Plpp1, Il2rb, Lrrc3, Notch4, Eomes, Gm8752, Slc11a1, Alpl, Bcl6, Gbp4, Arhgap22, Stx11, Irf8, Adgre5, Dbn1, Plekho1, Ece1, H2-Aa, Sbno2, Prr13, Nckipsd,
Clec9a, Xcr1, Olfm1, Spint1, Sema6d, Serpinb8, Itgae, Rgs14, Fgl2, Sprr2a2, Mcub, Batf3, Aif1, Cdc42bpb, Ifi30, Sat1, Jchain, P3h2, Gatm, Pianp, Rasgrp4, P2ry6, Ffar4, Map3k9, Prr5l,
H2-DMb2, Cd36, H2-DMa, Ttc39b, AIM1, Gpc1, Anxa2, Depdc7, Cttnbp2nl, Irf5, Ncr1, Gm12551, Bcl2a1d, Lgals3, Cd68, Pld4, Ero1b, Cpne2, Ahnak, Tmem50b, Cd74, Zbtb7b, Xcl1, Cd3e, Tagap,
Tbc1d9, Pde1b, Naga, Itgb3, Cd83, Sema4a, Rab11fip1, Lpxn, Rap1gap2, Slc7a8, Trim36, Anpep, Kcna7, Grn, Ppt1, Srgap3, Dgat2, Gimap3, Klrk1, Itk, Tubb6, Ighg2b, Cd300c2, Ntng2, Pik3cb,
Plekho2, Septin3, Tnip3, Dock5, Gm20946, Cxcl9, H2-DMb1, Kcnip3, Fgd6, Tap1, Mycl, Naip6, Acvrl1, Ighv1-26, Nectin1, H2-Q4, Mmp25, Zfp366, Il12b, Rab38, Batf2, Klra7, Cdkn2c, Adam8, Ahr,
Cenpv, Rab30, Itgax, Fcrla, Tmem92, Rtn1, Mab21l3, Tasl2, Igkv10-96, Tmem184b, Sdc3, Dnase1l3, Sh3tc1, Acox3, Sowahc, Cyp27a1, Ccl22, Rtl8a, Card11, Klrc2, Igha, Efhd2, Slc46a3, H2-Eb1, Gas7,
H2-Q5, Fam149a, Cxcl16, App, Tubb2a, Cd86, Pfkp, Slamf8, Pitpnm1, Tbx21, Plbd1, Mpeg1, Lima1, H2-Q7, Ehbp1l1, Txk, Pdgfb, Klrb1b, Rnase6, Gzmb, Cst3, Gm11545, Hepacam2, Lrrk2, Pmaip1,
Sec24d, St3gal5, Csprs, Bcl2a1b, Ccl5, Adam19, H2-Q10, H2-Q6, Cyp8b1, Prkab2, Nlrc5, Trabd2b, Tent5c, Hck, Tlr11, Slc7a7, Dusp3, Cd52, Tmem273, Treml4, Fcgrt, Shtn1, Tnfrsf9, Ighg2c, Rtl8c

Study: GSE67112
